Sulfatinib_HS-578T
Homo sapiens, Harmonizome dataset Tahoe Therapeutics Tahoe 100M Perturbation Atlas

Sulfatinib perturbation in HS-578T cell line (Tahoe Therapeutics)

Set type: drug perturbation
Association: gene-drug perturbation associations by differential expression of gene following drug perturbation
Measurement: gene expression by RNA-seq

Increased expression (100):
COL6A3 TRIO CXCL8 ATP13A3 MYH9 ITGA2 EXT1 FNDC3B DPYSL3 ELL2 SMAD3 PDE10A KLF7 TFPI PRELID2 LOXL2 RERE STAT1 UBR5 PARP14 MTSS1 KMT2E SPAG9 DST NAV2
LAMC1 PPFIBP1 HYCC1 ANTXR2 CD44 SPTBN1 WWTR1 MAP4K4 LTBP1 MACF1 RASA2 NAV1 PICALM HIVEP2 TNIP1 PAPPA CENPF AHNAK TM4SF1 ZNF292 VEGFC JAK2 NKAIN3 MICAL2 SOD2
HNRNPA2B1 FN1 LPP CLIC4 ARHGAP29 PLOD2 HMGA2 PTK2 P3H2 NFKBIZ ANO6 KMT2C AKT3 OGA ARRDC3 ANKRD36 NRIP1 MSN TNS1 ERRFI1 VPS13B COL7A1 AGFG1 APP RAI14
MAP3K5 ZEB1 TPR DOCK5 KDM7A PLEC TOP2A DPYD ANLN AMPD3 GOLGA4 SHB PTBP2 RIGI MED13L JARID2 CTNND1 ECT2 PSD3 DENND5A UBR4 ROBO1 ZFC3H1 KIAA1217 USP24

Decreased expression (100):
NDRG1, GAPDH, VIM, IGFBP3, MT2A, SPARC, TMSB10, COL1A1, FTL, PABPC1, TGFBI, RPS8, COL1A2, RPL35A, ACTG1, RPS6, LGALS1, TIMP3, RPS19, P4HB, HSP90B1, RPL23, EIF1, IER3, RPL28,
RPLP1, MT1X, MARCKS, RPL8, EEF2, HLA-B, TPM4, LIMS1, RPLP2, RPL11, EGR1, RPL12, B2M, MTDH, TMEM158, TPT1, TIMP1, PKM, RPS14, RPL19, PTMA, RPL36, S100A10, CALR, LDHA,
ENO1, RACK1, RPLP0, RPL5, RPL7, RPS3, RPS13, RPS11, PFN1, IFITM3, S100A6, RPL30, SERPINE1, RPS5, RPL34, RPS20, RPS25, LOX, RPL37A, FTH1, HSPA5, RPL37, RPL31, RPL26, HLA-A,
SH3BGRL3, IFI6, UQCRB, VDAC1, RPS15, CDH13, RPS16, PFKFB4, RPS12, RPL9, RPL32, GNAS, CYB5R3, F3, RPS23, S100A9, UBC, HERPUD1, RPS24, RPS21, ATF4, SPDYA, ZBTB20, EEF1D, LOC112694756
